ITGB5
Homo sapiens, Harmonizome dataset CM4AI KOLF21J CRISPRi Gene Perturbation Atlas

integrin, beta 5.  (NCBI Entrez Gene Database, 3693)

Set type: gene perturbation
Association: gene-gene perturbation associations by differential expression of gene A following perturbation of gene B
Measurement: gene expression by RNA-seq

Increased expression (202):
RSPH10B, PDCD1LG2, SPATA46, DIRAS2, MMP12, SLC7A13, APOBEC4, CEBPE, ASB12, TPT1, PRR4, TMEM156, TBC1D10C, DUSP29, LTB, CSNK2A3, TMPRSS11F, C17orf107, ZNF648, GNA15, RGS8, LILRA6, FABP1, GPR75, NANOS2,
CELF3, ASPDH, FOXQ1, KNG1, MS4A4E, CD2, SRMS, MS4A4A, NDST4, HBM, RFX6, CD69, BSX, TPSD1, SFTPB, WDR89, EDDM3A, TNIP3, SLC23A3, SLC30A4, RSPO3, DSG4, EPB42, GSTM5, HES3,
PCDHB7, MYO1G, GPR6, CD300LF, CLDN14, GBP3, H3-5, CCDC198, ANKRD40CL, CATSPERZ, SEPTIN12, EZHIP, LHFPL7, SMIM43, GNG5B, H2BK1, C1orf232, NOTCH2NLB, REELD1, ANKRD42-DT, FOXN4, CEACAM8, WEE2, SLC22A16, ATP13A2,
PTPRC, ITK, TNFRSF17, GZMA, TEKTL1, PCK1, SAMD15, OR2D2, OR13H1, GATA5, F5, KCND3, MIOX, TMPRSS6, SMIM32, SOWAHA, RSPH10B2, DNAJC22, ISL1, MAPK11, CSF3R, NUTM2D, IL1B, FAM219A, ACTR3C,
GPR45, ZCCHC12, FGF17, B4GALNT2, PDCD2, KRT15, LRTM2, DQX1, GP1BB, FATE1, AQP6, CYP1A1, RNASE13, PRM2, ZNF735, SLC36A3, DRD2, PMP2, AQP1, RHAG, TEX12, MYOZ2, KCNA5, NLRP6, BTBD16,
GJB6, RNASE9, WNT2, STAP1, CLEC18B, SLC10A6, TNFSF4, NPY2R, TP53AIP1, RP1, GRAP2, LRRC15, PRR35, ATP6V0D2, ZC3H12D, DLX2, HTR4, GPR61, ALLC, TRIM7, ADRA1B, TAS2R46, CHAT, STAG2, ZAN,
C11orf86, CTDSPL2, HDGFL3, ERBB2, PHF13, ATG14, KBTBD12, CLN3, KLHL4, NT5C2, PSKH2, EHMT1, ERAS, CLTC, CBX5, TRUB2, PIP4P1, MRLN, STRN, MOK, ASXL3, NDUFAF8, GGA3, C19orf84, ZNF326,
TUBB4A, CCNC, ZPR1, UBE2D3, CASP9, NUFIP1, TUBB, GANAB, RUFY2, CRYBG1, REXO1, FYTTD1, NUBP1, UQCRQ, PFDN4, AGO4, TNFRSF1A, GPX4, HAPLN3, SF1, RBM46, C1QTNF6, PRELID2, KATNAL2, ARHGAP18,
CLTA, BCDIN3D

Decreased expression (110):
- ZNF441 (zinc finger protein 441)
- ANKRD65 (ankyrin repeat domain 65)
- POC1B-DUSP6 (POC1B-DUSP6 readthrough)
- SP100 (SP100 nuclear body protein)
- GH2 (growth hormone 2)
- SH3TC2 (SH3 domain and tetratricopeptide repeats 2)
- MGAM2 (maltase-glucoamylase 2 (putative))
- ATXN7L2 (ataxin 7 like 2)
- PGBDF (plakoglobin binding and degradation factor)
- PLA2G4D (phospholipase A2 group IVD)
- ABCE1 (ATP binding cassette subfamily E member 1)
- ARSF (arylsulfatase F)
- CD68 (CD68 molecule)
- OR6B1 (olfactory receptor family 6 subfamily B member 1)
- SLC24A5 (solute carrier family 24 member 5)
- ACKR2 (atypical chemokine receptor 2)
- ANXA1 (annexin A1)
- HEATR9 (HEAT repeat containing 9)
- COL20A1 (collagen type XX alpha 1 chain)
- SIX3 (SIX homeobox 3)
- OR52P1 (olfactory receptor family 52 subfamily P member 1 (gene/pseudogene))
- C17orf113 (chromosome 17 open reading frame 113)
- ABLIM3 (actin binding LIM protein family member 3)
- BHMT (betaine--homocysteine S-methyltransferase)
- CIMAP1B (ciliary microtubule associated protein 1B)
- TEX29 (testis expressed 29)
- GOLGA8K (golgin A8 family member K)
- CSNK2A2IP (casein kinase 2 subunit alpha' interacting protein)
- CD8A (CD8 subunit alpha)
- CHUK (component of inhibitor of nuclear factor kappa B kinase complex)
- STARD6 (StAR related lipid transfer domain containing 6)
- CATIP (ciliogenesis associated TTC17 interacting protein)
- ABHD15 (abhydrolase domain containing 15)
- MOS (MOS proto-oncogene, serine/threonine kinase)
- CAPN9 (calpain 9)
- ZNF184 (zinc finger protein 184)
- MRPL52 (mitochondrial ribosomal protein L52)
- MRPL53 (mitochondrial ribosomal protein L53)
- ESF1 (ESF1 nucleolar pre-rRNA processing protein)
- KCNH1 (potassium voltage-gated channel subfamily H member 1)
- HERC2 (HECT and RLD domain containing E3 ubiquitin protein ligase 2)
- ADGRB3 (adhesion G protein-coupled receptor B3)
- SMG6 (SMG6 nonsense mediated mRNA decay factor)
- NAA30 (N-alpha-acetyltransferase 30, NatC catalytic subunit)
- NEB (nebulin)
- ABCB1 (ATP binding cassette subfamily B member 1)
- GNG8 (G protein subunit gamma 8)
- PABPC4L (poly(A) binding protein cytoplasmic 4 like)
- SKIL (SKI like proto-oncogene)
- GRM5 (glutamate metabotropic receptor 5)
- AZIN2 (antizyme inhibitor 2)
- RNASEL (ribonuclease L)
- SPACDR (sperm acrosome developmental regulator)
- CNR1 (cannabinoid receptor 1)
- NLE1 (notchless homolog 1)
- ITGB5 (integrin subunit beta 5)
- TMEM68 (transmembrane protein 68)
- MYRFL (myelin regulatory factor like)
- UBE2QL1 (ubiquitin conjugating enzyme E2 QL1)
- SEMA5A (semaphorin 5A)
- DAZL (deleted in azoospermia like)
- PPAT (phosphoribosyl pyrophosphate amidotransferase)
- H2AC7 (H2A clustered histone 7)
- C7orf78 (chromosome 7 open reading frame 78)
- LRRC27 (leucine rich repeat containing 27)
- CDKL3 (cyclin dependent kinase like 3)
- SYDE2 (synapse defective Rho GTPase homolog 2)
- RELA (RELA proto-oncogene, NF-kB subunit)
- ZNF721 (zinc finger protein 721)
- POLL (DNA polymerase lambda)
- GLIPR1L1 (GLIPR1 like 1)
- CAMTA2 (calmodulin binding transcription activator 2)
- DDB2 (damage specific DNA binding protein 2)
- L3MBTL3 (L3MBTL histone methyl-lysine binding protein 3)
- DPPA3 (developmental pluripotency associated 3)
- RASL10A (RAS like family 10 member A)
- TMEM215 (transmembrane protein 215)
- LEFTY2 (left-right determination factor 2)
- PLCG1 (phospholipase C gamma 1)
- FMNL2 (formin like 2)
- SLC27A4 (solute carrier family 27 member 4)
- SFRP4 (secreted frizzled related protein 4)
- PC (pyruvate carboxylase)
- TOMM70 (translocase of outer mitochondrial membrane 70)
- NUP35 (nucleoporin 35)
- FGF13 (fibroblast growth factor 13)
- INSL6 (insulin like 6)
- EEF2KMT (eukaryotic elongation factor 2 lysine methyltransferase)
- BRD2 (bromodomain containing 2)
- ZBTB22 (zinc finger and BTB domain containing 22)
- AK7 (adenylate kinase 7)
- RAB9A (RAB9A, member RAS oncogene family)
- DAPK3 (death associated protein kinase 3)
- GIGYF2 (GRB10 interacting GYF protein 2)
- HAUS3 (HAUS augmin like complex subunit 3)
- MAD1L1 (mitotic arrest deficient 1 like 1)
- RTL8A (retrotransposon Gag like 8A)
- DTX4 (deltex E3 ubiquitin ligase 4)
- GMPR (guanosine monophosphate reductase)
- PTBP2 (polypyrimidine tract binding protein 2)
- CYP4Z1 (cytochrome P450 family 4 subfamily Z member 1)
- CUL4A (cullin 4A)
- NOC2L (NOC2 like nucleolar associated transcriptional repressor)
- ATOSA (atos homolog A)
- COL11A1 (collagen type XI alpha 1 chain)
- GKAP1 (G kinase anchoring protein 1)
- IRAG1 (inositol 1,4,5-triphosphate receptor associated 1)
- YTHDC1 (YTH N6-methyladenosine RNA binding protein C1)
- ANKRD7 (ankyrin repeat domain 7)
- DNM1 (dynamin 1)
